Organism: Homo sapiens
Source: Enrichr library RNAseq Automatic GEO Signatures Human
Set type: genes differentially expressed between conditions of a GEO RNA-seq study

Up-regulated or higher (250):
CD244, GALNT12, YPEL5, OCRL, H1-6, ITM2C, OPTN, RP5-1022E24.6, UCP2, MYLIP, FCGRT, ZNF467, GCH1, PSMD10, FLNB, VAMP3, ANTXR1, ADD3, HDAC9, PLEKHF1, PNP, PLXNB2, ITGAV, TAF7, LTB,
RNF125, TMC6, DEPP1, PMEPA1, CDKN2C, AGO3, SPEG, ACVR1, SOCS1, PDIK1L, AP2S1, PIF1, TNFRSF14, CAPN3, PDCL, TRAC, PLEKHH3, TSPAN14, MTURN, COL6A1, DUSP10, CACNA1H, PIMREG, BCL9L, ANTKMT,
CCDC107, KIF5B, ARL5C, S100A4, IFITM1, ATP7B, RORC, FCGBP, APOBEC3G, DOK2, SBK1, PLCB2, BMF, ADIRF, IRF7, PRF1, JAK3, SMTN, PLXNB1, MRPL58, TMPRSS3, ABCA7, PSTPIP1, TOB1, KLF2,
RAB4B, LRP1, SEPTIN7, SIT1, LAT, LAPTM4A, TRAV17, SPOCK2, IGHV1OR15-1, DGCR6, SUMO3, TRAJ1, ID3, KCNJ5-AS1, CD79A, RORB, GZMM, APAF1, KCNB1, AHNAK, AGRN, NPTN, ATOSB, CCDC71L, OGA,
ID1, LTBP3, ACSL6, TGFB1, LGALS1, PREX1, ZNF778, ADAMTS10, FMNL1, SPOPL, SOD1P3, SGK1, H1-0, ANLN, H2AC8, HKDC1, MCUB, CAMK2D, NEURL1B, ROCK1P1, FAM171A2, ITGB7, CPLX1, DMAC1, UHMK1,
PCTP, FZD6, DDIT4, IL10RA, BBC3, DERA, ZBTB7B, EMP3, CCDC78, TREML2, CLIP2, PLEC, PKN3, WDFY1, REEP3, ARAF, MYO1A, RP11-294C11.4, RGS14, MEX3D, HBEGF, PTGDR2, NKG7, HDAC5, NLRP1,
BTG2, CD52, DDIT3, C3orf18, SRGN, RASAL3, BEND3P1, FLT3LG, LSM6, PXDN, SH3BP5, CDKN2D, AP000769.1, KCP, STYX, ELF4, MAP3K9, PDE9A, IRF9, DNMT3B, TSPYL2, ARRDC3, RCOR2, RP11-404O13.4, HELZ2,
DAPK1, STAT4, CDH23, TMED5, KCNK17, TNFRSF4, PCLAF, TMEM63A, CCDC6, SLX4, ITPK1, PCBP4, IL27RA, ALS2CL, TNFSF9, PGM2L1, TNRC6C, CPTP, THY1, CTSW, SMPD1, TRAF1, ID2, HLA-B, MXD4,
PIK3C2A, SEMA7A, SKI, IL17RE, PLCXD2, ABCA2, PITX1, SMAD3, ARPC4, SLC43A2, ADORA2A, PITPNM2, CDK8, RETN, MKRN1, ATG4D, DOK4, GLIPR2, PLP2, TRAV8-4, VSIR, NAPSA, TRAV8-6, TP53INP1, GTF2H2B,
CD7, GNGT2, KIAA0513, UBTD2, SHANK1, SRGAP2B, PTPRS, KANK2, TMEM128, H2BC8, MGAT3, RGL1, OTOF, SRGAP2C, FNDC3A, CLSTN3, PPP2CB, TTYH3, HOMER3, TRGC2, JUND, IGHM, TCP11L1, IFI35, HCST

Down-regulated or lower (250):
NTPCR, ARHGEF10, HES1, P2RY8, GPRASP3P1, PALM2AKAP2, PLGRKT, SQLE, RP11-572P18.1, ABCB10, BAG2, CDC123, MRFAP1, ADA, RFX8, SNRNP48, CD1A, SIPA1L2, OPN3, CEP128, SERPINB8, TNFSF10, PA2G4, POLR3K, CMPK2,
CD4, RNF168, CERKL, CTSG, FYCO1, H6PD, GJA3, ENDOD1, CX3CR1, DCTD, BBX, KBTBD11, PELI2, NDUFA13, CASP7, CASP2, TMEM123, CD38, CLINT1, HNRNPK, COPZ1, FAM120C, HPS4, ARHGEF6, ALCAM,
KCNA3, ZNF521, SMN1, HMMR, LRRC8B, PLEKHB2, CCND3, RPS28P7, PGD, ADA2, ST6GAL1, ALDH1A2, ABTB3, CDK6, TWSG1, ANXA1, GPA33, NETO2, BSPRY, CAB39, NUDT21, SUMO2, TRBV8-2, RAET1E, ELMO1,
NT5M, DNPH1, NTRK3, FAM216A, C9, SELL, SLC7A5, TTC7A, SLC1A4, GLOD4, HSPD1, PHKA1, MYC, IGF2BP1, KCTD20, TCTN3, SLC35A4, GZMA, FADS2, NLN, URB2, MAPK14, TRBV7-2, AFF3, DYNLT2B,
FDPS, DPYD, PDXP, GYPC, SMAD6, TSHR, RP11-420K14.1, CALU, TNFSF4, RP11-350J20.9, KCNH2, RRP1B, MOCS1, PUDP, FGFR1, PFAS, FAM204A, PALD1, MINAR1, ITGB3, NEU3, NID2, ADAMTS1, FCF1, NAPG,
NREP, IQGAP2, MFHAS1, GID4, URB1, KCNK1, CEP70, CCNI2, YBX3, SINHCAF, PLS1, PEX2, RSAD2, ANKRD28, BLMH, NSF, LCP1, MORF4L1, TM7SF3, TBC1D5, TXNRD3, ADIPOR2, RPS28, SREBF2, IFT56,
ETV5, PPP1CC, BZW2, BEX1, DNAAF5, TSLIG3A, TSN, TLNRD1, EFEMP1, KIAA2013, SEC23A, MTHFD1L, SCD, CD84, CUL4A, MAL, FAT3, TNFRSF8, CS, PRDM4, DAB2IP, DNTT, XPNPEP1, PPM1H, CMAHP,
ARID5B, PPP2R1B, WDR36, MYO7B, CCT6A, LAMTOR5, NPM3, TOMM22, UBL7, UTP20, BAHCC1, BOLA3, ERLIN1, EPHX2, PDLIM1, PTPRU, BCAT1, STAMBPL1, PCGF5, PRKCE, KLHDC3, GPR157, MAPK6, MTCH1, SMN2,
CTDSPL, UCK2, IL7R, CCR2, IRX3, DNAJA1, TMEM50A, MBNL3, ETV6, TRBV7-3, RAB11FIP1, GFRA1, RAP1GDS1, ITGA4, COQ8A, SET, AFF1, INSIG1, EARS2, RAG2, KRT1, TTC5, PEX5L, LGMN, PSMA6,
ERGIC1, PXYLP1, PLCH1, HIF1A, EPHA3, RALBP1, LAMP3, IGLL1, GGCT, MYB, ADCYAP1, KLHL23, GTF3A, RTL6, DCLK3, SCAMP3, NKD2, NKX3-1, TENT5C, HMGCS1, AKR1A1, RP11-86K22.1, FYRD1, SELP, TMED3

Gene set: Jurkat Samples Tal1 Complex GSE97513 5
Study: GSE97513
